LY-294002-5970
Homo sapiens, Harmonizome dataset CMAP Signatures of Differentially Expressed Genes for Small Molecules

Set type: small molecule perturbation
Association: gene-small molecule associations by differential expression of gene following small molecule perturbation
Measurement: gene expression by microarray

Increased expression (100):
- GALK1 (galactokinase 1)
- TFPI (tissue factor pathway inhibitor)
- HBP1 (HMG-box transcription factor 1)
- CEP68 (centrosomal protein 68)
- IL15 (interleukin 15)
- HAUS5 (HAUS augmin like complex subunit 5)
- CRMP1 (collapsin response mediator protein 1)
- GABPB1-IT1 (GABPB1 intronic transcript)
- MOXD1 (monooxygenase DBH like 1)
- SLC48A1 (solute carrier family 48 member 1)
- SCIN (scinderin)
- STON1 (stonin 1)
- DGCR8 (DGCR8 microprocessor complex subunit)
- MYH14 (myosin heavy chain 14)
- ST3GAL6 (ST3 beta-galactoside alpha-2,3-sialyltransferase 6)
- OSR2 (odd-skipped related transciption factor 2)
- KIAA0319L (KIAA0319 like)
- TM2D1 (TM2 domain containing 1)
- RECK (reversion inducing cysteine rich protein with kazal motifs)
- DEPTOR (DEP domain containing MTOR interacting protein)
- PIM1 (Pim-1 proto-oncogene, serine/threonine kinase)
- YPEL1 (yippee like 1)
- TDRKH (tudor and KH domain containing)
- ATP9A (ATPase phospholipid transporting 9A)
- WDR59 (WD repeat domain 59)
- IFIT3 (interferon induced protein with tetratricopeptide repeats 3)
- SLC2A11 (solute carrier family 2 member 11)
- CDKL3 (cyclin dependent kinase like 3)
- TESK2 (testis associated actin remodelling kinase 2)
- PHLDB1 (pleckstrin homology like domain family B member 1)
- WAS (WASP actin nucleation promoting factor)
- OR7E47P (olfactory receptor family 7 subfamily E member 47 pseudogene)
- ITGA2 (integrin subunit alpha 2)
- LAMA4 (laminin subunit alpha 4)
- UBE3B (ubiquitin protein ligase E3B)
- PHEX (phosphate regulating endopeptidase X-linked)
- H2BC4 (H2B clustered histone 4)
- GADD45B (growth arrest and DNA damage inducible beta)
- PLD1 (phospholipase D1)
- C1QTNF3 (C1q and TNF related 3)
- TK2 (thymidine kinase 2)
- TBX19 (T-box transcription factor 19)
- MXD4 (MAX dimerization protein 4)
- AMT (aminomethyltransferase)
- ZNF75D (zinc finger protein 75D)
- ARHGAP28 (Rho GTPase activating protein 28)
- ZNF606 (zinc finger protein 606)
- CCNG2 (cyclin G2)
- SYDE1 (synapse defective Rho GTPase activating protein 1)
- ZMYND8 (zinc finger MYND-type containing 8)
- PIN4 (peptidylprolyl cis/trans isomerase, NIMA-interacting 4)
- GPATCH2L (G-patch domain containing 2 like)
- NADK (NAD kinase)
- MAPK8IP3 (mitogen-activated protein kinase 8 interacting protein 3)
- CSGALNACT2 (chondroitin sulfate N-acetylgalactosaminyltransferase 2)
- HEMK1 (HemK methyltransferase 1, mitochondrial release factors N(5)-glutamine)
- CDKN1C (cyclin dependent kinase inhibitor 1C)
- KLHL22 (kelch like family member 22)
- KLHL24 (kelch like family member 24)
- IFT54 (intraflagellar transport 54)
- SMURF1 (SMAD specific E3 ubiquitin protein ligase 1)
- GLCE (glucuronic acid epimerase)
- MT1F (metallothionein 1F)
- MMP13 (matrix metallopeptidase 13)
- TCF7L2 (transcription factor 7 like 2)
- RECQL5 (RecQ like helicase 5)
- RNFT1 (ring finger protein, transmembrane 1)
- MAP2K7 (mitogen-activated protein kinase kinase 7)
- PDE4DIP (phosphodiesterase 4D interacting protein)
- HNRNPD (heterogeneous nuclear ribonucleoprotein D)
- SMPDL3B (sphingomyelin phosphodiesterase acid like 3B)
- NOL10 (nucleolar protein 10)
- NR4A2 (nuclear receptor subfamily 4 group A member 2)
- ZBTB20 (zinc finger and BTB domain containing 20)
- ITGB4 (integrin subunit beta 4)
- CCN2 (cellular communication network factor 2)
- MAP3K12 (mitogen-activated protein kinase kinase kinase 12)
- CAV2 (caveolin 2)
- ZNF334 (zinc finger protein 334)
- ANXA10 (annexin A10)
- SERPINI1 (serpin family I member 1)
- ID4 (inhibitor of DNA binding 4)
- FH (fumarate hydratase)
- MRNIP (MRN complex interacting protein)
- SMC1A (structural maintenance of chromosomes 1A)
- SLN (sarcolipin)
- H2AC25 (H2A clustered histone 25)
- PLCD1 (phospholipase C delta 1)
- ARL14 (ARF like GTPase 14)
- ESRRG (estrogen related receptor gamma)
- SLC4A7 (solute carrier family 4 member 7)
- OTUD4 (OTU deubiquitinase 4)
- SAMD4A (sterile alpha motif domain containing 4A)
- GNG7 (G protein subunit gamma 7)
- CCDC134 (coiled-coil domain containing 134)
- SH2D3A (SH2 domain containing 3A)
- MT1E (metallothionein 1E)
- INPP4A (inositol polyphosphate-4-phosphatase type I A)
- AHNAK (AHNAK nucleoprotein)
- CACNG4 (calcium voltage-gated channel auxiliary subunit gamma 4)

Decreased expression (99):
TGFBRAP1, MRTO4, CXCL1, ZHX2, NPR3, UTP20, MAPK8IP1, GPR3, GMEB1, BYSL, ZFP69B, HAS2, RGS20, FXN, SAMD9, RRS1, CUTC, ZNF639, PTGFR, SLC16A10, PALMD, LONRF3, P2RY2, IL12A, COL17A1,
DDX31, CCDC86, COBL, ZNF573, ENTPD7, HABP2, PCK1, LIPG, YOD1, ZNF787, RRP9, MICALL2, MT1M, SOSTDC1, GNB1L, TRIM25, LIME1, PDE12, HIVEP3, GJA9, PRICKLE3, ADGRB2, TRMT9B, ERCC8, OBSCN,
AEN, KCNE2, FAM53B, TUBA4A, XRCC3, COA7, ADAMTS3, NOL6, TIGAR, TTC27, DDIT4, POU5F1B, MYOZ1, GPR87, HS3ST3A1, TRIM16, WFDC8, TRMU, P2RX5, MORN1, CEP295, C1orf105, S100A3, FGFBP1, MAP3K2,
STEAP1, MPP3, CTPS1, CLCN5, TAF13, DEF6, RGS19, PLEKHF1, KCNMB4, TUBB7P, RRP1, MRPL28, TOMM40, DKFZP434C153, PLEKHA2, SLC43A1, MPHOSPH10, ASPHD1, GLS2, PRAME, NXPE4, CPNE7, CACNA2D1, BEX1
